Organism: Homo sapiens
Source: Harmonizome dataset Tahoe Therapeutics Tahoe 100M Perturbation Atlas
Set type: drug perturbation
Association: gene-drug perturbation associations by differential expression of gene following drug perturbation
Measurement: gene expression by RNA-seq

Increased expression (100):
- IGFBP3 (insulin like growth factor binding protein 3)
- VEGFA (vascular endothelial growth factor A)
- B2M (beta-2-microglobulin)
- HSP90B1 (heat shock protein 90 beta family member 1)
- BACE2 (beta-secretase 2)
- FTH1 (ferritin heavy chain 1)
- P4HB (prolyl 4-hydroxylase subunit beta)
- FAM13A (family with sequence similarity 13 member A)
- TTC3 (tetratricopeptide repeat domain 3)
- HLA-A (major histocompatibility complex, class I, A)
- ZCCHC7 (zinc finger CCHC-type containing 7)
- EXT1 (exostosin glycosyltransferase 1)
- RABGEF1 (RAB guanine nucleotide exchange factor 1)
- CLMP (CXADR like cell adhesion molecule)
- AKAP9 (A-kinase anchoring protein 9)
- IGF2BP3 (insulin like growth factor 2 mRNA binding protein 3)
- P4HA1 (prolyl 4-hydroxylase subunit alpha 1)
- ARHGAP22 (Rho GTPase activating protein 22)
- AKAP12 (A-kinase anchoring protein 12)
- PLOD2 (procollagen-lysine,2-oxoglutarate 5-dioxygenase 2)
- COPA (coat protein complex I subunit alpha)
- JARID2 (jumonji and AT-rich interaction domain containing 2)
- SUPT5H (SPT5 homolog, DSIF elongation factor subunit)
- TMED3 (transmembrane p24 trafficking protein 3)
- ESYT2 (extended synaptotagmin 2)
- PRKRIP1 (PRKR interacting protein 1)
- GOLGA4 (golgin A4)
- TP53BP1 (tumor protein p53 binding protein 1)
- SETD5 (SET domain containing 5)
- SRRM2 (serine/arginine repetitive matrix 2)
- SMYD3 (SET and MYND domain containing 3)
- COG5 (component of oligomeric golgi complex 5)
- PDXDC1 (pyridoxal dependent decarboxylase domain containing 1)
- LOXL2 (lysyl oxidase like 2)
- ATM (ATM serine/threonine kinase)
- RAB7A (RAB7A, member RAS oncogene family)
- GOLGB1 (golgin B1)
- POFUT4 (protein O-fucosyltransferase 4)
- TTC17 (tetratricopeptide repeat domain 17)
- GPC5 (glypican 5)
- BNIP3 (BCL2 interacting protein 3)
- DTNA (dystrobrevin alpha)
- KMT2C (lysine methyltransferase 2C)
- HDAC9 (histone deacetylase 9)
- DOCK5 (dedicator of cytokinesis 5)
- RALA (RAS like proto-oncogene A)
- GDF15 (growth differentiation factor 15)
- C1S (complement C1s)
- MACF1 (microtubule actin crosslinking factor 1)
- FAM219A (family with sequence similarity 219 member A)
- DCAF10 (DDB1 and CUL4 associated factor 10)
- SLC2A13 (solute carrier family 2 member 13)
- KPNA4 (karyopherin subunit alpha 4)
- HIVEP2 (HIVEP zinc finger 2)
- ARF4 (ARF GTPase 4)
- RBPJ (recombination signal binding protein for immunoglobulin kappa J region)
- FHIP1A (FHF complex subunit HOOK interacting protein 1A)
- TMCC1 (transmembrane and coiled-coil domain family 1)
- MYO9A (myosin IXA)
- LAMB1 (laminin subunit beta 1)
- RAB2A (RAB2A, member RAS oncogene family)
- NAA35 (N-alpha-acetyltransferase 35, NatC auxiliary subunit)
- BHLHE40 (basic helix-loop-helix family member e40)
- HLA-B (major histocompatibility complex, class I, B)
- ARIH1 (ariadne RBR E3 ubiquitin protein ligase 1)
- PGM3 (phosphoglucomutase 3)
- DENND5A (DENN domain containing 5A)
- CALD1 (caldesmon 1)
- GPR173 (G protein-coupled receptor 173)
- NR3C1 (nuclear receptor subfamily 3 group C member 1)
- RASSF8 (Ras association domain family member 8)
- OGT (O-linked N-acetylglucosamine (GlcNAc) transferase)
- SRRM1 (serine and arginine repetitive matrix 1)
- HELZ (helicase with zinc finger)
- PICALM (phosphatidylinositol binding clathrin assembly protein)
- MAST4 (microtubule associated serine/threonine kinase family member 4)
- SND1 (staphylococcal nuclease and tudor domain containing 1)
- NGLY1 (N-glycanase 1)
- THOC2 (THO complex subunit 2)
- SEC24A (SEC24 homolog A, COPII component)
- COL6A2 (collagen type VI alpha 2 chain)
- SCFD2 (sec1 family domain containing 2)
- PDS5A (PDS5 cohesin associated factor A)
- ANKRD36 (ankyrin repeat domain 36)
- MON2 (MON2 regulator of endosome-to-Golgi trafficking)
- IFIT2 (interferon induced protein with tetratricopeptide repeats 2)
- ASAP1 (ArfGAP with SH3 domain, ankyrin repeat and PH domain 1)
- SRP54 (signal recognition particle 54)
- PPP1R15A (protein phosphatase 1 regulatory subunit 15A)
- KDELR2 (KDEL endoplasmic reticulum protein retention receptor 2)
- RPS6KC1 (ribosomal protein S6 kinase C1)
- PITPNC1 (phosphatidylinositol transfer protein cytoplasmic 1)
- MTREX (Mtr4 exosome RNA helicase)
- ATP2B1 (ATPase plasma membrane Ca2+ transporting 1)
- METTL15 (methyltransferase 15, mitochondrial 12S rRNA N4-cytidine)
- BTG1 (BTG anti-proliferation factor 1)
- BRD4 (bromodomain containing 4)
- RNMT (RNA guanine-7 methyltransferase)
- ANKRD11 (ankyrin repeat domain 11)
- TMEM41B (transmembrane protein 41B)

Decreased expression (100):
- GAPDH (glyceraldehyde-3-phosphate dehydrogenase)
- FTL (ferritin light chain)
- TMSB10 (thymosin beta 10)
- CXCL8 (C-X-C motif chemokine ligand 8)
- HSPA5 (heat shock protein family A (Hsp70) member 5)
- SDK1 (sidekick cell adhesion molecule 1)
- VIM (vimentin)
- DST (dystonin)
- NDRG1 (N-myc downstream regulated 1)
- HNRNPA2B1 (heterogeneous nuclear ribonucleoprotein A2/B1)
- PDE4D (phosphodiesterase 4D)
- NAMPT (nicotinamide phosphoribosyltransferase)
- LDHA (lactate dehydrogenase A)
- RPS8 (ribosomal protein S8)
- PKM (pyruvate kinase M1/2)
- HSP90AB1 (heat shock protein 90 alpha family class B member 1)
- ZBTB20 (zinc finger and BTB domain containing 20)
- IGFBP5 (insulin like growth factor binding protein 5)
- RPL28 (ribosomal protein L28)
- ITGA2 (integrin subunit alpha 2)
- ALCAM (activated leukocyte cell adhesion molecule)
- STK17A (serine/threonine kinase 17a)
- RPLP1 (ribosomal protein lateral stalk subunit P1)
- LOX (lysyl oxidase)
- TGFBI (transforming growth factor beta induced)
- MT2A (metallothionein 2A)
- EIF4G2 (eukaryotic translation initiation factor 4 gamma 2)
- PGK1 (phosphoglycerate kinase 1)
- NUCKS1 (nuclear casein kinase and cyclin dependent kinase substrate 1)
- SEPTIN7 (septin 7)
- PABPC1 (poly(A) binding protein cytoplasmic 1)
- RPS6 (ribosomal protein S6)
- IMMP2L (inner mitochondrial membrane peptidase subunit 2)
- FNDC3B (fibronectin type III domain containing 3B)
- RPLP2 (ribosomal protein lateral stalk subunit P2)
- AHNAK (AHNAK nucleoprotein)
- TXNRD1 (thioredoxin reductase 1)
- TAX1BP1 (Tax1 binding protein 1)
- PHF14 (PHD finger protein 14)
- FER (FER tyrosine kinase)
- RPS23 (ribosomal protein S23)
- PALLD (palladin, cytoskeletal associated protein)
- VCL (vinculin)
- TIMP3 (TIMP metallopeptidase inhibitor 3)
- HSP90AA1 (heat shock protein 90 alpha family class A member 1)
- RPS2 (ribosomal protein S2)
- RPS19 (ribosomal protein S19)
- MAP1B (microtubule associated protein 1B)
- GARS1 (glycyl-tRNA synthetase 1)
- MKI67 (marker of proliferation Ki-67)
- FSTL1 (follistatin like 1)
- GNAS (GNAS complex locus)
- GPC6 (glypican 6)
- SQSTM1 (sequestosome 1)
- RPL12 (ribosomal protein L12)
- CENPF (centromere protein F)
- ENO1 (enolase 1)
- AUTS2 (activator of transcription and developmental regulator AUTS2)
- PHF21A (PHD finger protein 21A)
- PHIP (PHIP subunit of CUL4-Ring ligase complex)
- TXNIP (thioredoxin interacting protein)
- TAS2R14 (taste 2 receptor member 14)
- SLC7A11 (solute carrier family 7 member 11)
- RPL35A (ribosomal protein L35a)
- ACTN4 (actinin alpha 4)
- SMC4 (structural maintenance of chromosomes 4)
- RTN4 (reticulon 4)
- WWOX (WW domain containing oxidoreductase)
- SBF2 (SET binding factor 2)
- RPL19 (ribosomal protein L19)
- SEC61G (SEC61 translocon subunit gamma)
- TPI1 (triosephosphate isomerase 1)
- RBMS3 (RNA binding motif single stranded interacting protein 3)
- COL5A2 (collagen type V alpha 2 chain)
- NAALADL2 (N-acetylated alpha-linked acidic dipeptidase like 2)
- NPM1 (nucleophosmin 1)
- CENPE (centromere protein E)
- YWHAZ (tyrosine 3-monooxygenase/tryptophan 5-monooxygenase activation protein zeta)
- KCTD16 (potassium channel tetramerization domain containing 16)
- TNNC1 (troponin C1, slow skeletal and cardiac type)
- OSMR (oncostatin M receptor)
- IL6ST (interleukin 6 cytokine family signal transducer)
- RPL23 (ribosomal protein L23)
- TUBB (tubulin beta class I)
- PTPRD (protein tyrosine phosphatase receptor type D)
- GLIS3 (GLIS family zinc finger 3)
- PRDX1 (peroxiredoxin 1)
- KYNU (kynureninase)
- CDH12 (cadherin 12)
- PTMA (prothymosin alpha)
- ASPH (aspartate beta-hydroxylase)
- RPL27A (ribosomal protein L27a)
- RPL11 (ribosomal protein L11)
- RPS24 (ribosomal protein S24)
- ATXN1 (ataxin 1)
- SLC38A2 (solute carrier family 38 member 2)
- PSD3 (pleckstrin and Sec7 domain containing 3)
- MDM2 (MDM2 proto-oncogene)
- YBX1 (Y-box binding protein 1)
- RPL13A (ribosomal protein L13a)

Gene list: Tofacitinib (citrate)_H4
Tofacitinib (citrate) perturbation in H4 cell line (Tahoe Therapeutics)
